CPC006 HT29 24H-BRD-K86574132-48.0
Homo sapiens, Enrichr library LINCS L1000 Chem Pert

Set type: genes differentially expressed after treatment with a drug or compound
Resource: https://clue.io/

Up-regulated or higher (211):
AASS, ABHD2, ABI2, ABI3BP, ACAP1, ACLY, ACP2, ACSF2, ACTG1, ADCY2, ADD3, ADH5, AGRN, AKR1C2, AKT3, ALDH3A1, ALDH7A1, ALDOB, ALG12, ALOX15, ANG, ANK1, ANKRD12, ANP32A, APOB,
APOE, ARHGAP22, ARHGAP28, ARHGEF3, ARID5A, ASRGL1, ATAD2, ATG9A, ATP2B3, B3GALT1, BCAT2, BCKDK, BCL10, BMP3, BNC2, BRD3OS, BTF3P11, C11ORF48, C2CD5, CACNG4, CAP1, CAPG, CAPN10, CAPZA2, CAT,
CBLL1, CCDC106, CCDC144A, CCHCR1, CCKAR, CCL25, CCR9, CD40, CD81, CDC14A, CDHR1, CDKN3, CEBPD, CENPN, CEP76, CFAP68, CFH, CGGBP1, CHRNA9, CLN3, CLN8, CMKLR1, CNKSR1, CNTN1, COCH,
COLGALT2, CPA4, CPD, CRBN, CREB1, CROCCP3, CTBS, CTRB2, CYP2E1, DBH, DCAF10, DCAF11, DCAF6, DDX31, DNAJB1, DNMT3L, DPM2, DSE, DSG1, DYNC2LI1, EDEM3, EHD1, EI24, EIF1AX, EMC7,
ENDOU, ENPEP, EOLA1, EP300, EPHA3, EPN2, EPOR, ERAP1, ERLIN1, EZH1, FAM149B1, FBXL12, FBXL14, FBXO11, FERRY3, FLT1, FOXF1, FOXRED2, FSCN1, GABRB3, GALR2, GAPDH, GCFC2, GFI1, GOSR1,
GPR22, GPR65, GPRASP1, GRID2, GRM4, GRSF1, GTF2F1, GTSE1, H4C1, HEMK1, HLF, HNRNPH2, HSD17B11, HSPG2, ICAM3, IL17RC, INTS3, INVS, IRS4, ITSN2, JPT2, JUN, KBTBD2, KDM4A, KIF15,
KLF9, LIMCH1, LINC03124, LOXL1, MAGOHB, MAIP1, MARS1, MBNL2, MNAT1, MPC2, MPIG6B, NALF1, NEUROG3, NOL3, NOTCH1, NPC1, NPRL3, OAT, OGT, OR2B2, PAX4, PCDH7, PCLAF, PHKB, PKP3,
PLCE1, PLS1, PMM2, PNP, PPARG, PRKAG2, PROS1, PTK2B, PWP1, REEP5, RNF34, RPA2, RRP8, RUNX1, SDHAF3, SIRT3, SLC27A3, SMC1A, SOS2, SPACA9, SPDL1, SSBP2, STIMATE, STX1A, SYNGR3,
TBC1D1, TCERG1, TIMP3, TRIM13, UNC93B1, UTP25, VWA7, WSB1, ZC3H7B, ZKSCAN5, ZWINT

Down-regulated or lower (273):
ABHD5, ACOT13, ACRV1, ACTA1, ACTB, ACTR5, ADAM5, ADAMTS2, ADAMTS7, ADCK2, ADCY1, ADCY2, ADGRA2, ADGRB3, ADGRE3, ADK, ADRB2, AEBP1, AGGF1, AHCYL2, AKAP8L, ALAD, ALOX12, ALOX12B, ALOX5,
ALPL, ALX3, AMBRA1, AMD1, AMH, ANKHD1, ANKLE2, ANKRD12, ANKRD2, ANO10, ANXA2, ANXA3, AP4S1, APAF1, APOA1, APP, APPBP2, ARAP3, ARHGAP26, ARHGDIB, ARHGEF10, ARL1, ARL2, ARL4D, ARMC8,
ARMCX5, ARSB, ASB1, ASB8, ASGR1, ASNS, ASTN1, ASXL1, ATP2A3, ATP2B1, ATP5MJ, ATP6V0A1, ATP6V1D, ATP8B4, ATRX, AURKA, BABAM2, BACH1, BBLN, BBS7, BCAR3, BCL6, BMP1, BTN3A1, BZW1,
C14orf93, C1orf21, C7, CACNA1I, CACNG1, CACNG2, CALR, CALU, CAPN3, CAPNS1, CAPRIN1, CAPRIN2, CARS2, CASP7, CCL18, CCL22, CCNC, CCNK, CD164, CD47, CD6, CD84, CD86, CDC123, CDC14A,
CDC16, CDC25A, CDC42EP3, CDH18, CDH2, CDHR5, CDK10, CDKL3, CDKL5, CENPA, CENPN, CES3, CETP, CHERP, CHRNA4, CHST3, CIAO3, CIB2, CLDN11, CLDN9, CLEC5A, CLIC3, CLTC, CNGB3, CNOT4,
CNTLN, COA1, COL1A1, COL4A6, COL5A1, COLEC11, COPB2, COX5B, COX6A1, CREBBP, CRISP3, CRK, CRYAB, CRYZ, CSGALNACT2, CTRL, CTTN, CYP1A1, CYP2A7, CYP2C9, CYP2D6, DAXX, DBN1, DCAKD, DDOST,
DEGS1, DLGAP1, DLX4, DNAAF1, DOT1L, DUSP3, DYNC1H1, EED, EFCAB14, EGFR, EIF4EBP1, EIF4G1, ELAVL4, ELMO1, ELOVL5, EPB41L1, FAM111A, FBXW4P1, FCAR, FDPS, FERMT2, FEV, FGF18, FGFR2, FLJ11292,
FOLH1, FRAT1, FRAT2, FUBP1, FUT2, FXYD3, FXYD7, GABPB1, GABRG2, GAS7, GDF2, GFI1B, GINS3, GK, GMIP, GNA11, GNAS, GNB3, GPATCH3, GPLD1, GPM6A, GPX7, GRAMD1C, GRK3, GTF2A1,
GTF2E2, GTPBP4, GUCA2B, GUCY1A2, GYG2, H2AC4, H2AC6, H2AC8, HAMP, HGC6.3, HMGCS1, HNRNPC, HPCA, HROB, IKBKB, IKBKE, IL1B, IL1R1, ISYNA1, ITGB5, JMJD6, KIF14, KIFBP, LAGE3, LAX1,
LDAH, LHCGR, LHFPL6, LRRC41, LSR, MACF1, MRM2, MYL9, NENF, NOS3, NPRL2, NR1H2, NR4A3, NRAS, OPLAH, OXCT1, PAFAH1B3, PLCB3, POLG2, PPIG, PPY, PRKCD, PSME2, PTPRC, RAB27A,
REEP4, RETREG1, RPL39L, RPN1, SACK1E, SATB1, SHC1, SLC37A4, SMC4, SMYD3, STAT5B, SUGCT, TFDP1, TGFBR2, TIMM17B, TOR1A, TRAM2, TSPAN4, TXNL4B, WASF3, ZC2HC1C, ZNF862, ZNF91
